Organism: Homo sapiens
Source: Harmonizome dataset Tahoe Therapeutics Tahoe 100M Perturbation Atlas
Set type: drug perturbation
Association: gene-drug perturbation associations by differential expression of gene following drug perturbation
Measurement: gene expression by RNA-seq

Increased expression (100):
- COL6A3 (collagen type VI alpha 3 chain)
- ERRFI1 (ERBB receptor feedback inhibitor 1)
- FAM13A (family with sequence similarity 13 member A)
- SOD2 (superoxide dismutase 2)
- TRIO (trio Rho guanine nucleotide exchange factor)
- ELL2 (elongation factor for RNA polymerase II 2)
- MYH9 (myosin heavy chain 9)
- ITGB1 (integrin subunit beta 1)
- FNDC3B (fibronectin type III domain containing 3B)
- HOOK2 (hook microtubule tethering protein 2)
- TENT5A (terminal nucleotidyltransferase 5A)
- TRA2A (transformer 2 alpha homolog)
- SDC4 (syndecan 4)
- NRXN3 (neurexin 3)
- UBA6 (ubiquitin like modifier activating enzyme 6)
- ATP13A3 (ATPase 13A3)
- ZNF395 (zinc finger protein 395)
- PAG1 (phosphoprotein membrane anchor with glycosphingolipid microdomains 1)
- KLF7 (KLF transcription factor 7)
- HYCC1 (hyccin PI4KA lipid kinase complex subunit 1)
- DSCAM (DS cell adhesion molecule)
- SLC2A3 (solute carrier family 2 member 3)
- MYOF (myoferlin)
- IL6 (interleukin 6)
- RAB8B (RAB8B, member RAS oncogene family)
- SFPQ (splicing factor proline and glutamine rich)
- SPAG9 (sperm associated antigen 9)
- FXR1 (FMR1 autosomal homolog 1)
- DNAJC5 (DnaJ heat shock protein family (Hsp40) member C5)
- PUM1 (pumilio RNA binding family member 1)
- AKAP12 (A-kinase anchoring protein 12)
- MAP1B (microtubule associated protein 1B)
- RTN4 (reticulon 4)
- ARRDC3 (arrestin domain containing 3)
- PDIA6 (protein disulfide isomerase family A member 6)
- MSN (moesin)
- NUP58 (nucleoporin 58)
- UBE2H (ubiquitin conjugating enzyme E2 H)
- NAMPT (nicotinamide phosphoribosyltransferase)
- PCBP2 (poly(rC) binding protein 2)
- GNAI3 (G protein subunit alpha i3)
- HIP1 (huntingtin interacting protein 1)
- GLS2 (glutaminase 2)
- SFXN1 (sideroflexin 1)
- KDM3A (lysine demethylase 3A)
- COPA (coat protein complex I subunit alpha)
- AHNAK (AHNAK nucleoprotein)
- TNRC6A (trinucleotide repeat containing adaptor 6A)
- GARS1 (glycyl-tRNA synthetase 1)
- ZNF292 (zinc finger protein 292)
- ITGA5 (integrin subunit alpha 5)
- CCNL1 (cyclin L1)
- MARCKS (myristoylated alanine rich protein kinase C substrate)
- CCDC14 (coiled-coil domain containing 14)
- NBAS (NBAS subunit of NRZ tethering complex)
- SMAD3 (SMAD family member 3)
- MARCHF6 (membrane associated ring-CH-type finger 6)
- TMEM123 (transmembrane protein 123)
- PRELID2 (PRELI domain containing 2)
- ESYT2 (extended synaptotagmin 2)
- MYO10 (myosin X)
- KDM5B (lysine demethylase 5B)
- SND1 (staphylococcal nuclease and tudor domain containing 1)
- LOXL2 (lysyl oxidase like 2)
- UGCG (UDP-glucose ceramide glucosyltransferase)
- RLF (RLF zinc finger)
- SPARC (secreted protein acidic and cysteine rich)
- ANXA2 (annexin A2)
- AP3B1 (adaptor related protein complex 3 subunit beta 1)
- USP3 (ubiquitin specific peptidase 3)
- KCNMA1 (potassium calcium-activated channel subfamily M alpha 1)
- TGFBR1 (transforming growth factor beta receptor 1)
- SEC23A (SEC23 homolog A, COPII component)
- ZFR (zinc finger RNA binding protein)
- NEDD4L (NEDD4 like E3 ubiquitin protein ligase)
- RNF24 (ring finger protein 24)
- APP (amyloid beta precursor protein)
- NPTN (neuroplastin)
- AFF4 (ALF transcription elongation factor 4)
- METTL15 (methyltransferase 15, mitochondrial 12S rRNA N4-cytidine)
- CDC73 (cell division cycle 73)
- CD109 (CD109 molecule)
- PTBP2 (polypyrimidine tract binding protein 2)
- AVL9 (AVL9 cell migration associated)
- PHC3 (polyhomeotic homolog 3)
- TMSB4X (thymosin beta 4 X-linked)
- RBM25 (RNA binding motif protein 25)
- USP9X (ubiquitin specific peptidase 9 X-linked)
- NR3C1 (nuclear receptor subfamily 3 group C member 1)
- BTAF1 (B-TFIID TATA-box binding protein associated factor 1)
- PPP2R2A (protein phosphatase 2 regulatory subunit Balpha)
- SPTBN1 (spectrin beta, non-erythrocytic 1)
- RICTOR (RPTOR independent companion of MTOR complex 2)
- HSP90AB1 (heat shock protein 90 alpha family class B member 1)
- SCAF11 (SR-related CTD associated factor 11)
- COL5A2 (collagen type V alpha 2 chain)
- IFRD1 (interferon related developmental regulator 1)
- FAT1 (FAT atypical cadherin 1)
- ZCCHC7 (zinc finger CCHC-type containing 7)
- FNIP1 (folliculin interacting protein 1)

Decreased expression (100):
TGFBI, GAPDH, HSP90B1, HSPA5, HLA-B, TMEM158, TPT1, PTMA, FTL, TMSB10, VIM, IGFBP3, HLA-C, EXT1, COL1A1, EGFR, DPYD, ZSWIM6, B2M, RPS23, TPM4, RPL34, MT2A, RPL35A, P4HA2,
GCC2, POTEF, RPS8, SLC25A37, PSD3, STAU1, HM13, YWHAB, CXCL8, SERPINE2, RPS29, RRBP1, VDAC1, RPL37, GOLGB1, ZC3HAV1, RPL31, FLOT1, RPLP2, PDIA4, HMGA2, GLIS3, ENO1, PPIB, RPL15,
DSTN, LMNA, ADM, KTN1, ANKHD1, TRIM56, PDLIM5, TBCA, FN1, SELENOK, FBXO11, STC2, KHDRBS1, RPL23, RPS25, RPS13, TTC17, LMAN2, ATG7, IFIT2, ERC2, OAZ1, KDM4C, RPL28, SLC12A2,
CANX, TMED9, FGFR1, OST4, SIL1, PNPLA8, SH3BGRL3, COL6A1, GNL3, NUP98, RPS14, FKBP10, CAPN2, BRAF, SLC38A2, ORAI2, VCP, GFPT2, YIPF5, NOP56, KMT5B, RALY, SLC39A14, SSR3, DTNA

Gene list: Monocrotaline_SW 1088
Monocrotaline perturbation in SW 1088 cell line (Tahoe Therapeutics)
